# BRD-A18328003_GDC-0980_BT20_24_h_3.33_um

Organism: Homo sapiens
Source: Harmonizome dataset LINCS L1000 CMAP Signatures of Differentially Expressed Genes for Small Molecules
Set type: small molecule perturbation
Association: gene-small molecule associations by differential expression of gene following small molecule perturbation
Measurement: gene expression by L1000 assay

Increased expression (83):
SAT1, GLUL, RALGDS, HSPA1A, CPS1, SGK1, ESR1, KLHL24, HECA, IL1R1, FOXO4, FUCA1, MT1F, FRY, QPCT, CTSA, FST, CTSB, CITED2, PTGS2, YPEL5, MT1G, ATG2A, ANKRD36B, IRS2,
CST3, ERBB4, MYO6, MAN2B1, TCF4, PIK3IP1, MT1HL1, NPDC1, HMOX1, FOXN3, TMSB15A, ZNF24, C1RL, MT1E, H2AC6, BCL6, H3C10, EXPH5, BACE2, GAA, TGM2, MXI1, CDK19, MT1H, SELENOP,
SOX4, LTBP1, TFPI, BTG1, ACP3, CTSS, IFRD2, TMT1A, DHRS3, IRS1, TPP1, LGALS8, CDKN1B, 1060P11.3, H1-2, TFF1, HBP1, WDTC1, CEBPA, ALDH6A1, CCDC28A, ERBB3, IGFBP5, AZGP1, RAB31,
PCGF2, CLEC2B, KLHDC2, KLF9, NBR1, CHI3L1, MT1X, TXNIP

Decreased expression (81):
ADGRG2, AK4, AKR1B10, AKR1C1, AMIGO2, ANXA3, ARPP19, ATP1B1, C1QBP, CACYBP, CAPN2, CAV1, CD24, CDC6, CKS1B, COTL1, CSE1L, CYB561, DLC1, DLK1, DNAJC9, DNM1L, DTL, ENO1, FABP4,
FGFR2, FSCN1, GINS2, GLS, GPI, GSTM3, HPRT1, HSPA8, HSPH1, IARS1, KRT6B, LAPTM4B, LCP1, LPL, MCM10, MFAP5, MRPL12, MYBL1, MYBL2, NME1, NPR3, NRIP1, NUP205, PCNA, PFN2,
PGAM1, PGK1, PKM, PNP, POLE2, PPARG, PRDX4, PSMD14, PSMG1, RAD51C, RAN, RFC4, RRM2, S100A10, S100A9, S100P, SERPINB5, SFN, SKP2, SLPI, STAT1, TES, TFRC, TLCD3A, TMEM45A,
TPM1, TUSC3, TYMS, UAP1, YWHAH, ZWINT
